CPC013 PC3 6H-BRD-K72451865-10.0
Homo sapiens, Enrichr library LINCS L1000 Chem Pert

Set type: genes differentially expressed after treatment with a drug or compound
Resource: https://clue.io/

Up-regulated or higher (71):
ATP1A1, SMYD3, AURKA, CPD, ERLIN1, CCL25, IL6ST, ZNF783, CBLL1, DNAI2, TCP11L1, CCHCR1, ZNHIT2, CDH3, UBQLN2, ATP11A, ESR1, UBE2C, ASB4, JUN, ARHGEF16, SLC5A6, ADCY2, ADH5, NPHP4,
DTL, CEP76, BFSP1, KIAA0753, CAPN10, WASHC3, AP3D1, IFNA2, CCNC, HADHB, C2CD5, ADRA1A, NR0B1, PHKB, PAX4, HSD17B11, ASRGL1, CEP72, CHML, CCND1, IL16, SNCA, PRCP, SOX11, AP2S1,
TRAPPC3, CCDC25, CCND2, ANP32A, EDA, CPNE6, NR0B2, EIF3M, KHSRP, PLCE1, NOS3, C11orf71, PPP1CC, ABCD3, ARID4B, CYP2W1, KIF2C, PTK2B, COL8A2, CDHR1, SRC

Down-regulated or lower (50):
MAPKAPK2 CAPRIN1 UBR5 ZNF586 ELN PPIE PSMA2 GFPT1 CEP135 COX5A LPGAT1 DMXL2 EGFR ACAA1 DAXX PPWD1 IGFBP1 PPP6R1 DDX27 ATP2A3 ZNF862 PLCB3 MELK DNAH3 PPIL2
TRIB1 EID1 SNTB2 ANKRD36BP2 BPESC1 HNRNPH2 EED RECK HSPH1 RGS10 NUS1P3 GINS2 CRCT1 RBPJ ATG12 TRAPPC13 CLDN14 BTBD7 COX7A2 FAM53B ANKRA2 ARMH3 CBX8 CAPNS1 YRDC
